pentamidine-2834
Homo sapiens, Harmonizome dataset CMAP Signatures of Differentially Expressed Genes for Small Molecules

Set type: small molecule perturbation
Association: gene-small molecule associations by differential expression of gene following small molecule perturbation
Measurement: gene expression by microarray

Increased expression (97):
ACADS, ADGRG2, AMPD1, APBB2, APC, APOM, ARHGEF2, ATP10B, ATP6V0A4, ATP7A, AUTS2, BORCS6, BRF1, C3AR1, CACNB1, CD177, CD58, CD82, CDC14B, CDKAL1, CHRNA3, CRMP1, CROT, CSF1, CYP4B1,
DIO2, DUSP10, DYNC1LI2, ELOVL5, EPOR, ERO1B, EYA3, FAM174B, FAM50B, FGFR1, GRK5, GRM1, H2AC13, HLA-DQB1, IL23A, KLHL22, KREMEN2, MAOB, MDM2, MIR622, MITF, MST1, MYB, MYCL, NCOA2,
NCR2, NDRG2, NEDD9, NFKBIB, PARP12, PLAA, PLCB3, PLTP, PON1, PQBP1, PRKCE, PTHLH, RABEP2, RIMS3, RO60, RPS4Y1, RPS6KA6, SARM1, SDC2, SDS, SH3BP2, SLC2A11, SMC1A, SMG5, SMPD1,
SNCA, SOCS6, SPOCK2, SRP72, STXBP5L, TBX5, TCF7L2, TMEM63A, TNFRSF17, TNKS, USP27X, VEGFA, VEGFB, XIAP, ZBTB7A, ZNF419, ZNF589, ZNF609, ZNF639, ZNF750, ZNF862, ZZEF1

Decreased expression (97):
CDK3, LHX6, PIK3R2, RNF123, PTPRU, ZBTB22, TBX19, IPO8, HYI, TRMT13, FKBP14, TESC, SHARPIN, BIK, TPRA1, ABHD18, INF2, CENPT, BAHD1, CLDN15, EYA2, RNF2, PHGDH, POLE, FAAP24,
GSTCD, FAAP100, MCOLN1, ZNF571, ADGRL2, MED9, RAB36, NKAIN1, CABIN1, ZNF623, EPB41L5, SLC9A2, ARC, PTK6, EEF2KMT, SAYSD1, TMA16, NUDT18, ERCC4, KDM7A, CLBA1, GTF3C5, MT1H, RAB8B, TENT5C,
FZD4, KBTBD4, CLGN, MAPK12, IRF2, CPSF7, PIM2, YY2, IMPACT, UNC119, DUSP2, CNPY3, MAP4K2, OSMR, LOC390998, LPXN, SLC4A8, TAF13, ATF7IP2, LRFN3, RPGR, SLC12A9, GSTA4, MATK, FCHSD2,
CHPF, MBNL3, MYO1E, HERC6, ZNF574, CRELD1, MAP3K20, TMPRSS2, RPS6KA4, RAD54L2, WDR33, CLUHP3, TH, PILRB, DNAJB2, LZTS3, H2BC17, GRAMD4, CTDP1, PCYT2, NOC4L, SPATA2L
